16-phenyltetranorprostaglandin E2-7546
Homo sapiens, Enrichr library Old CMAP

Set type: genes differentially expressed after treatment with a drug or compound
Resource: http://www.broadinstitute.org/cmap/

Up-regulated or higher (100):
ABCA7, ADARB1, AGPAT3, AKAP12, APPBP2, AQP3, ARHGAP1, ARHGDIA, ARL14, ASAP3, ASB1, ASTN2, C1orf116, CCDC9, CD24, CDKL3, CEMIP, CLU, COL3A1, COX11, CTH, DHRS9, DST, EMSY, ENTPD7,
F11R, FAM13A, FKBP10, FYB1, GPRC5A, HBEGF, HNRNPL, IL11, IL33R, INO80B, ISG20, KCNG1, KCNJ2, KLF12, KRT6B, LIG4, LNPEP, LYPD3, MAP7, MAPK11, MINK1, MOB3B, MRM1, NAAA, NAIP,
NF1, NUP205, OASL, PDE10A, PDE4D, PDS5A, PICK1, PIGC, PLD2, POLR1HASP, PRB1, PRKAR2B, PTGES, PTGS2, PTHLH, PTN, PTPRE, PTPRU, RAB2A, RBBP9, SAMD9, SARM1, SEC24D, SEMA3B, SIPA1L3,
SKP2, SLC35C1, SLC48A1, SMG5, SMOX, SNAPC2, SS18, STC1, STX2, TCP11, TFIP11, TIAM1, TNFSF15, TNFSF9, TRADD, TRAPPC13, TRIOBP, VPS50, WDR4, YY1, ZMIZ2, ZNF253, ZNF358, ZNF573, ZNF609

Down-regulated or lower (100):
- MARCHF3
- ACTG2 (actin gamma 2, smooth muscle)
- ACTR3B (actin related protein 3B)
- AK5 (adenylate kinase 5)
- AKR1B10 (aldo-keto reductase family 1 member B10)
- ARHGEF28 (Rho guanine nucleotide exchange factor 28)
- ARID5A (AT-rich interaction domain 5A)
- ATAD5 (ATPase family AAA domain containing 5)
- BFSP1 (beaded filament structural protein 1)
- BMP4 (bone morphogenetic protein 4)
- BTBD18 (BTB domain containing 18)
- C1RL (complement C1r subcomponent like)
- CA5BP1 (carbonic anhydrase 5B pseudogene 1)
- CBX8 (chromobox 8)
- CCDC25 (coiled-coil domain containing 25)
- CCL22 (C-C motif chemokine ligand 22)
- CCN2 (cellular communication network factor 2)
- CD70 (CD70 molecule)
- CFAP69 (cilia and flagella associated protein 69)
- CGREF1 (cell growth regulator with EF-hand domain 1)
- CLEC3B (C-type lectin domain family 3 member B)
- CLSPN (claspin)
- CNTLN (centlein)
- CNTNAP3B (contactin associated protein family member 3B)
- CYP27B1 (cytochrome P450 family 27 subfamily B member 1)
- DBR1 (debranching RNA lariats 1)
- DNAAF11 (dynein axonemal assembly factor 11)
- DNAJC17 (DnaJ heat shock protein family (Hsp40) member C17)
- DNMT3A (DNA methyltransferase 3 alpha)
- EFNA3 (ephrin A3)
- EPS8L3 (EPS8 signaling adaptor L3)
- FCGR2A (Fc gamma receptor IIa)
- FILIP1L (filamin A interacting protein 1 like)
- FNDC11 (fibronectin type III domain containing 11)
- FZD7 (frizzled class receptor 7)
- GAS2 (growth arrest specific 2)
- GDAP2 (ganglioside induced differentiation associated protein 2)
- GNA14 (G protein subunit alpha 14)
- GPRIN2 (G protein regulated inducer of neurite outgrowth 2)
- GRB7 (growth factor receptor bound protein 7)
- H1-3 (H1.3 linker histone, cluster member)
- H2AC11 (H2A clustered histone 11)
- H2AC14 (H2A clustered histone 14)
- H3C11 (H3 clustered histone 11)
- HTR1F (5-hydroxytryptamine receptor 1F)
- IFI6 (interferon alpha inducible protein 6)
- IL12A (interleukin 12A)
- IL12RB2 (interleukin 12 receptor subunit beta 2)
- KCNK10 (potassium two pore domain channel subfamily K member 10)
- KCNMB3 (potassium calcium-activated channel subfamily M regulatory beta subunit 3)
- KCNS3 (potassium voltage-gated channel modifier subfamily S member 3)
- KIAA0513 (KIAA0513)
- LAX1 (lymphocyte transmembrane adaptor 1)
- LINC00115 (long independently transcribed non-coding RNA 115)
- LMO7 (LIM domain 7)
- LOC100294391
- LPAR3 (lysophosphatidic acid receptor 3)
- LRRC37A4P (leucine rich repeat containing 37 member A4, pseudogene)
- LRRK1 (leucine rich repeat kinase 1)
- MAP3K20 (mitogen-activated protein kinase kinase kinase 20)
- MAP3K3 (mitogen-activated protein kinase kinase kinase 3)
- MFGE8 (milk fat globule EGF and factor V/VIII domain containing)
- MTMR11 (myotubularin related protein 11)
- NHERF2 (NHERF family PDZ scaffold protein 2)
- NID2 (nidogen 2)
- OLFML2A (olfactomedin like 2A)
- OPA3 (outer mitochondrial membrane lipid metabolism regulator OPA3)
- OSMR (oncostatin M receptor)
- PARD6A (par-6 family cell polarity regulator alpha)
- PCOLCE (procollagen C-endopeptidase enhancer)
- PDE12 (phosphodiesterase 12)
- PDZK1 (PDZ domain containing 1)
- PLEKHB1 (pleckstrin homology domain containing B1)
- PRKCE (protein kinase C epsilon)
- RBFOX1 (RNA binding fox-1 homolog 1)
- RGS17 (regulator of G protein signaling 17)
- RNF2 (ring finger protein 2)
- RNPEPL1 (arginyl aminopeptidase like 1)
- RSPH14 (radial spoke head 14 homolog)
- RUNDC3B (RUN domain containing 3B)
- SLCO2A1 (solute carrier organic anion transporter family member 2A1)
- STBD1 (starch binding domain 1)
- STON1 (stonin 1)
- SULT2B1 (sulfotransferase family 2B member 1)
- SULT4A1 (sulfotransferase family 4A member 1)
- TPRA1 (transmembrane protein adipocyte associated 1)
- TRAIP (TRAF interacting protein)
- TUBG2 (tubulin gamma 2)
- UGT8 (UDP glycosyltransferase 8)
- USP5 (ubiquitin specific peptidase 5)
- WDR62 (WD repeat domain 62)
- XRCC1 (X-ray repair cross complementing 1)
- ZBTB22 (zinc finger and BTB domain containing 22)
- ZFP30 (ZFP30 zinc finger protein)
- ZNF205 (zinc finger protein 205)
- ZNF37BP (zinc finger protein 37B, pseudogene)
- ZNF442 (zinc finger protein 442)
- ZNF552 (zinc finger protein 552)
- ZNF711 (ZFX family zinc finger ZNF711)
- ZNF74 (zinc finger protein 74)
